LRPPRC
Homo sapiens, CM4AI KOLF21J CRISPRi Gene Perturbation Atlas, Harmonizome

Up-regulated genes (247):
ACADM ACTL10 ADAM8 ADAMTS9 ADAP1 ADGRG7 ADH6 AIPL1 AKNAD1 AKR7L ALDH8A1 ALG10B ALOX5AP ANKRD36 ANKRD55 APAF1 ARFGEF3 ARL5C ARMS2 ASAP1 ASIC1 ASIC3 AVPR1A BATF3 BMP3
BRI3 C12orf56 C1orf162 C1orf232 C1orf87 C2orf69 C4BPA C6 C6orf58 C9orf152 CA5B CCDC122 CCDC190 CCN6 CD1D CD69 CD80 CEACAM5 CERCAM CGB7 CH25H CLDN14 CLDN20 CLEC12A CLIP4
COL11A2 CRB3 CSF3R CTSF DHRS12 DIRAS3 DNM1 DQX1 DYDC1 EFCAB3 EGFLAM EIF2S3B EMC2 ENTPD8 ERICH6B ERP27 ESRRG ESX1 ETHE1 FABP3 FAM110D FAM163A FAM228A FASN FASTKD4
FBXO15 FBXO47 FEZF2 FMR1NB FOXS1 FXYD3 GADL1 GBA3 GCG GCKR GDNF GFPT2 GGCT GH2 GKAP1 GLT1D1 GPM6A GPR151 GPR22 GPR61 GRK1 GRM5 GRM7 GYG2 H1-6
H2AC1 H2BW1 HES7 HLX HNF1B HTD2 HTR6 IFIT1B IGF2 IL18BP IL25 IMPDH2 IP6K3 IQCN ITGB2 IZUMO4 KCNK9 KCNS1 KIF21A KLHL35 KRT15 LAMB3 LAMP3 LASP1NB LEP
LGALS2 LILRA6 LIPJ MAB21L2 MAGED4 MAMSTR MAPKAPK5 MAPT MC5R MORN5 MS4A6E MT1X MTHFD1L MUC22 MYH6 MYOM3 NAV3 NAXE NCAM2 NEK3 NELL1 NEUROD1 NEUROG1 NOTCH2NLB NPIPA9
NPR3 NUDT18 NUP160 OIT3 OPN1LW OR10AG1 OR14A16 OR3A1 OR52A5 P4HA3 PAPLN PAX2 PBOV1 PCDHA3 PCDHGA12 PDCD1 PECAM1 PGBDF PGLYRP2 PIEZO1 PLA2G5 PLAAT2 PLGLB1 PNLIPRP1 PON1
PPDPFL PPP1R12C PRM1 PRR35 PRRT1B PRSS41 PRTN3 PTGR1 PTH1R PTP4A1 PTPN20 PTPN5 PTPRM REEP5 RGPD3 RRP1B RXFP2 SAXO6 SCML4 SERPINA11 SETSIP SH2D2A SLC10A5 SLC16A8 SLC22A13
SLC22A24 SLC35D2 SLC45A2 SMIM26 SOX30 SPINK4 SPNS2 SRGN STAP1 STPG1 STX7 SULT2B1 SYN3 TAF1A TBX3 TCERG1L TECTB TEX55 TG THAP7 TIGD3 TLN2 TLR6 TM6SF1 TMDD1
TMEM254 TMEM255A TMEM59 TREX2 TRIM15 TRIQK TRPA1 TSGA10 TTC4 TUB TYRP1 UNC45A VBP1 VN1R2 VSIG10L2 VSIG8 WDR17 ZFAND3 ZNF100 ZNF428 ZNF99 ZSCAN2
